Organism: Homo sapiens
Source: Enrichr library LINCS L1000 Chem Pert Consensus Sigs
Set type: genes differentially expressed after treatment with a drug or compound
Resource: https://maayanlab.cloud/sigcom-lincs/#/Download

Up-regulated or higher (247):
PROM1, EXOSC4, SMAD1, AKR7A2, RAD51C, MSH2, FLNB, SEC14L1, ARL4A, ARG2, BUB1, ZFP36L2, F2RL1, PNO1, XK, TMEM70, PPP1R3C, NPY1R, MREG, TM4SF1, LIPT1, WEE1, EEF1A2, WWTR1, EPN2,
DLK1, TGM2, ALPL, UBE2M, UXS1, CITED2, PRMT5, BSG, IDH2, PNMA1, DEPP1, SCGB2A1, ABCG2, SELENOW, FZD5, LRRC17, NFE2, TFF1, CANX, PDE9A, FBXO5, POLR2I, PDCD2, TPM1, TUBB6,
PLCB1, DIDO1, CHST2, TBL1XR1, SCN3A, PLIN2, PLAC8, HILPDA, IMPA2, PDZK1, IMP3, GUCA2A, NES, ME2, CLCA4, ZNF544, RNF14, CCNB2, RAB11FIP1, CDC20, CETN2, HOXB7, MYH10, GSTO1, ANPEP,
PRIM1, LOX, TAL1, E2F5, DKK1, LSM2, SLC26A3, TENT5A, TNNT1, MALL, TCTA, NCAPG, FOLR1, ARHGEF3, GRWD1, KLF1, SLC39A4, GTF2H5, MAD2L1, CAVIN2, NETO2, MT1G, VRK3, APOBEC3B, MRPS12,
MYL9, CXCL12, LXN, MXI1, HEPH, MRTO4, CKB, NHERF1, USP13, CRYAB, SETMAR, PSMD8, NRCAM, RGCC, HOXB2, APLP2, SORL1, MDFIC, HMBS, TNNC1, STAR, KRT19, ISG20, MYBPC1, TUBB2A,
ARL3, ZNF652, OXTR, PLAAT1, FABP5, MT1H, POSTN, TMEM131, LSM3, SCG2, MYOF, PIP5K1B, TTC39A, B4GALT6, PTPN4, HMG20B, CEACAM1, EFHC2, ARMCX2, ITFG1, PSMA3, PEX2, SLC22A4, SLC5A6, EFHC1,
RUVBL2, COMMD10, AKR1C3, GJA1, ADM, NT5DC2, METTL5, HDDC2, REXO2, HBZ, ZNF586, SMIM8, SLC6A8, KLHL21, B3GNT2, SOSTDC1, UGP2, DLGAP5, FNDC3B, CHMP4A, GSTM3, PPOX, REV1, TXNDC9, SAMM50,
CKS1B, VAMP8, RAB4A, ACTC1, RNF115, ELAVL1, CTNND1, PPP2R3C, MRPS2, POLG2, BEX1, CA12, CDKN2C, TSPAN5, GPX7, NEDD9, CASP10, CENPX, GRK5, YES1, POLE2, GPX3, CADM1, HAT1, MGLL,
TPM2, IL33R, CRIP1, ORC4, CHEK1, CLU, GPC3, RBP1, SLC14A1, DLC1, ABLIM1, ZNF83, ID1, ORC1, KAZN, AGO2, IGF2BP3, MT1E, ST6GAL1, LYPD1, NOP16, CRIP2, EMX2, RRS1, MAN1A1,
VPS28, ZNF185, STOML2, COG2, FKBP1B, ADGRL2, FHL2, EIF5A, DHRS11, CREB1, CYP4B1, SOX17, MT1HL1, FKBP5, NXT1, EIF5, PAK1IP1, PEG10, TIMM9, CA4, MT1X, CASP2

Down-regulated or lower (246):
MS4A4A, SERINC5, GPRC5A, NPC2, DSC3, COL10A1, LEF1, MCOLN1, DEGS1, SRD5A1, TBC1D4, FADS1, TMEM255A, GREM1, ITGBL1, CCL19, CCL18, MFSD1, PLA2G7, OLFM4, SERPINF1, CYP39A1, HMGCS1, SERPINB5, ZFP36,
DDX3Y, MS4A6A, UGT2B15, ZEB2, CXCL8, MYO6, CMTM6, CEACAM5, TMC5, RABGAP1, CLIC4, SLC1A3, TNFAIP2, CXCL9, TGFBI, NCF4, GC, DSP, TCN1, HNRNPH2, GZMK, TRIP6, PLAAT3, CXCL10, INSIG1,
DSG3, SLCO2B1, ARL6IP5, MAFB, NCF2, NRN1, KDSR, AMIGO2, STUB1, PRR16, IER5, NRIP1, LIMCH1, MET, TOX3, ERP29, CD69, CYBB, CSF1R, ARHGAP25, RGS16, IFITM3, CTSH, IGSF6, PTPRD,
CD4, VCAM1, CTSK, CCL4, LCN2, CRAT, WASHC4, ARPC5L, IDI1, COX6C, SLC16A2, MSMO1, CYP51A1, NUSAP1, HP, PPT1, DNM3, SARAF, PGAM1, COL5A1, ZW10, SLC7A5, CD53, SLC12A2, CBS,
SERPINB4, RAD23B, S100P, MMP7, CD14, EGR3, HSPA6, FCER1G, CXCL1, IFI27, OLR1, COL11A1, ITPRID2, EIF1AY, MPDZ, SFRP4, GEM, KDM5D, SRC, P2RY13, NDRG2, GBP1, KCTD5, S100A9, HMGCR,
CDK14, STAT1, HMOX1, CLEC2B, EIF3E, S100A12, EIF4B, KMO, ADAP2, SPINK1, SSH3, KLK10, ENTPD4, FERMT2, SLCO1B3, BLNK, ISLR, NVL, TNFSF13, LTF, S100A7, ATP10B, CNPY3, NPIPA1, FUS,
PDIA3, BHLHE41, SCPEP1, GAS1, IL1RN, HLX, ABCG1, LGALS4, MMP9, SPON2, DNAJB1, CEACAM6, CFB, BEX3, TMEM45A, GPR137B, SERPINE2, APOD, GGCT, SDC3, SIGLEC1, LGR5, CAST, FRMD4B, STIMATE,
NR4A1, RSRC2, FAP, RNF167, MMP12, DEFB1, MXRA5, FPGS, MOXD1, CD81, COMP, KRT17, LTB, LRRC15, HBEGF, RGL1, NUCKS1, SCML1, FBP1, P4HTM, HS3ST2, DAB2, RAPGEF2, IL7R, S100A2,
AMACR, FOSB, RPS4Y1, SCD, POU2AF1, FADS2, ENGASE, FPR1, TIMP3, ELF3, DDIT4, TMEM123, C3AR1, QPCT, JMJD6, COL15A1, MSRB2, BCHE, KLF2, BIN1, MMP1, PI3, COL5A2, PAPSS2, CX3CR1,
ABCA12, MMP3, EPS8, CSF2RB, NUPR1, THBS2, C3, NSMF, WNT5A, WIPF1, ABCC3, BASP1, PTGES, DDIT3, DLD, S100A8, SRGN, PCDH9, IFI16, FGR, ECM1

Gene set: Aminopentamide
